# CD7

Organism: Homo sapiens
Source: Harmonizome dataset LINCS L1000 CMAP CRISPR Knockout Consensus Signatures
Set type: gene perturbation
Association: gene-gene associations by differential expression of gene A following perturbation of gene B
Measurement: gene expression by L1000 assay

CD7 molecule. This gene encodes a transmembrane protein which is a member of the immunoglobulin superfamily. This protein is found on thymocytes and mature T cells. It plays an essential role in T-cell interactions and also in T-cell/B-cell interaction during early lymphoid development. [provided by RefSeq, Jul 2008] (NCBI Entrez Gene Database, 924)

Increased expression (250):
DNAJA3, COPS7A, SPARCL1, LOXL1, VCAM1, CXCL10, TSPAN7, AQP1, TCTA, GJA1, RPS5, PAN2, HBB, CXCL14, LRRC17, PSMD10, TNFSF10, NRN1, TIMP3, RGS1, PCK1, LOXL2, GLUD2, HEY1, IFI27,
CASP2, COX7B, COMMD10, LMO2, C1QB, MYBPC1, ANOS1, APOC1, SLC16A1, DYNLT1, C1QA, PRDX4, CADM1, GNG10, UQCR11, CETN2, C1QTNF3, SPARC, CLIC5, RALB, APOC2, SERPINA1, SAR1B, COMMD3, DCTN4,
TMEM230, RSAD2, FGFR3, RBX1, REXO2, AMH, NPY, GSTO1, HOXB2, MOXD1, NHS, MAGT1, PRC1, TMEM14B, UQCRQ, GTF3A, TAF9B, ATP6V1C1, SLC17A3, CXCL11, TNC, PLAU, MME, ECI2, ACAT1,
COPS4, CD36, SPON2, LAGE3, DDX17, HPGD, TMEM50B, IFNGR1, ALOX15B, IGFBP5, OGT, MOCS2, DPYSL3, SERPINF1, CHN1, FABP7, ABCG2, PRIM1, UGT2B28, HSDL2, TIMM17B, SKIC8, ENO2, ACAT2, PLS1,
FABP5, GPER1, GUSBP3, CA2, ASF1A, SLC15A2, AP3S1, PDE4B, CDKN3, THY1, SFTPC, PRRX1, SH3BGRL, TRMT2B, PRPF4, PTPN3, LIMS1, LST1, TIMM8B, SLC2A5, PEX2, EAPP, EPS8, BCL2A1, SLC34A1,
ZNF512B, POLE2, IL18, NIPSNAP2, VBP1, RBBP8, DMAC2L, CYB5A, ADAT1, SEC14L1, BTG3, MRPL24, PSMA3, STK32B, RPL36, NCAPD3, MX2, MRPL40, TPM2, PSMA2, ACAD8, GINS1, MN1, LYZ, CDCA4,
AKR1B1, NNMT, PIGP, KCNN4, ADIRF, MRPL39, ITGA6, DDT, NME4, MMP11, CELSR1, MSMO1, ERLIN2, NECAP1, SFTPD, EEF1B2, GMPR, RMI1, VSIG4, LYPLA1, ENPP2, MRPL49, RPS17, CMAHP, CTNNAL1,
ARPP19, ST13, CHN2, MPZL2, CD93, RXYLT1, POLR2F, NDUFB6, F2R, LAPTM4B, SUMO3, ABCC4, SELENOP, CLDND1, BGN, MRPL42, C11orf71, SPINK2, LXN, GPX2, CNN3, ID2, AADAC, CNIH1, GTF2H2B,
PAICS, SIRT3, CHMP5, PIP, COL6A2, NDUFB3, TBX2, TAF12, HINT1, CANX, BAG2, TRIM9, RDX, FXYD6, TNS3, CD69, CCNA2, RBBP4, PITX3, PGF, PECR, HSD17B11, GGH, TSPAN5, DRG1,
MAOB, SPRED2, TAPBPL, GLUD1, PPP1R8, RAPGEF2, TRIM14, NAAA, TOMM22, LSP1, DAZAP2, TTC3, GCK, PMS1, PTH2R, RANBP9, PEX3, UXT, HLTF, B3GNT1, RHOA, TSPAN13, IDO1, ADH5, NEK7

Decreased expression (250):
SSBP2, LCN2, RNF167, G0S2, POU2AF1, AZGP1, GABRP, CYP1B1, CXCL1, BTG1, LYN, SFRP1, STAT3, DDR2, DACH1, BLNK, ALDH2, SERPINA3, CTSZ, HLA-DQA1, SORBS2, VTCN1, INAVA, ALDH1A3, PEG3,
NFATC3, CRABP2, PAX5, LTF, TGFA, PDZK1IP1, CYBA, NELL2, PLAAT3, CXCL8, FZD2, ANK2, CHAC1, TRPS1, PLBD1, IL7R, TAX1BP3, RASGRP1, GALNT7, LEFTY1, GSTT1, SLPI, STK26, FLRT3, P2RX5,
MGLL, ARID4A, ERBB4, CNTN1, UPP1, CD79A, PFKFB3, TCL1A, RND3, MYO6, KRT19, SLC38A1, OSR2, STK38, WDR7, ZNF423, CYFIP2, PLK1, CKAP4, PBX3, ZNF91, NARF, LAMB1, FNDC3B, LPCAT1,
NAMPT, CHP1, PROCR, ZIC1, TUBA4A, KYNU, ZFP36L1, ITGA4, CPM, AAMDC, ALDH3A2, MMP7, MGP, MYO1E, PHACTR2, CALB1, CA11, SND1, KIF1C, GPR183, TTC39A, H2BC12, MVP, SNCA, MZB1,
GAB2, ADO, IL1B, JAK1, EPHX1, POLR2D, CDR2L, GATA6, RAP2A, LPAR2, AMOTL2, CHFR, GALC, TLK2, PTPRK, RTN1, LTB, POLR2I, NBEA, TGFBI, CXCR4, HMOX1, CLDN3, DYNC1LI2, KRT16,
NINL, RCBTB2, ATP6V0D1, HNRNPA0, TENT5A, TSPAN4, BTG2, CDV3, CTNND1, MBNL2, SEMA3B, TRAF4, DAPK3, S100A7, OSBPL1A, AKR1C2, CDKN1A, RYBP, CCNE1, CDA, TSPYL5, CUX1, SLC7A7, EGR1, EPB41L1,
IGLL1, SRC, OLFM4, NDRG1, ZNF165, SPINT1, PDGFRA, CRYBG3, VPREB3, ERBB2, ADAM10, ZHX2, VPS37B, CAMKK2, CD22, LGMN, MKNK2, FADS3, C3orf52, EHD1, USP47, CHD7, NCF1C, SLC7A5, PCDH9,
MAN1C1, TACSTD2, HOMER3, NT5C2, CEP70, DTX4, ANKRD11, VLDLR, TFPI2, ABLIM1, TNIP1, ANP32B, TPD52L1, PRKCB, EHHADH, ANXA3, QPRT, SLC2A6, MBTPS1, PPFIBP2, AUTS2, ARPC1B, EIF2AK3, TRIP6, TOB1,
OGN, CYP4B1, HDAC9, ABLIM3, EPB41L4B, EFEMP1, SRPK2, LAMB3, CYB5R2, TPCN1, NIBAN1, PROM1, IFRD1, SPINK1, CLDN4, NQO1, NRCAM, CLTB, NCOR1, FLII, INPP5A, GOLM1, STMN2, NARS1, FCN1,
DNAJB6, SMAD7, BMP2, KDM3A, PRKAR2B, GSTM3, SIK3, TM4SF1, ATP2C2, SAMD4A, LCK, NRIP3, HS2ST1, PCCB, ZC2HC1A, RND1, AKIRIN1, FOXO3, LIMCH1, PDLIM4, MAP1B, CTH, IFI30, PICALM, PPIB

Link: https://ncbi.nlm.nih.gov/gene/924
